Carprofen
Homo sapiens, Enrichr library Proteomics Drug Atlas 2023

Set type: proteins whose abundance changes after treatment with a compound
Resource: https://www.nature.com/articles/s41587-022-01539-0

Up-regulated or higher (146):
ABHD15, ADAM22, ADCK1, ANK2, APBA3, ARID5B, ARSD, BACH2, BAHCC1, C2CD2L, CASKIN1, CCDC110, CFAP410, CHRD, CHST3, CLCN6, CNBP, COL1A1, COL7A1, COMMD9, CRADD, CROCC2, CYTH3, DCHS1, DEPDC7,
DST, DTD2, DUS4L, DUSP6, DYRK2, ENC1, ENDOV, ENKD1, ENO1, ERCC6, ESAM, FAM110C, FAT2, FCHO1, FYN, GALT, GJC1, GLRX5, GMCL2, GREB1, HERC3, HNRNPC, HSBP1, IFI30, INVS,
ITGB2, KALRN, KIF21B, KMT2B, LMO4, LRFN3, MAP3K1, MAP3K9, MAST3, METRNL, MRPL55, MTHFD2L, MYO15A, MYPOP, MYRF, NEDD8, NOVA1, NPHP3, NR1D2, NUDT14, OSER1, PAFAH1B2, PAG1, PCBD1, PCBD2,
PCDHGA10, PEX26, PFKFB1, PLA2G4B, PLEKHB2, POF1B, POLR3K, POTEI, PRDM4, PRKD3, PSMD4, PTPDC1, RAB11FIP4, RAD52, RBMX2, RCAN1, RETREG1, RGS12, SATB1, SCAND1, SELENOI, SF1, SGSH, SH3RF2, SIAH2,
SLC25A26, SLC25A46, SLC43A2, SLC6A8, SMTN, SNX19, SOX12, SPEG, SPRED1, SRD5A3, SSNA1, STC2, STK40, SUSD1, SYN2, SYNE1, SYNPO, TATDN2, TEN1, TGFBR3, TIGD5, TMEM64, TMOD2, TOR1AIP2, TRIB3,
TRIM29, TRMO, TTLL4, TTN, TXNDC15, UBE2G2, VIM, XIRP2, ZBED8L, ZBTB4, ZCCHC10, ZCCHC24, ZEB1, ZFP90, ZNF100, ZNF275, ZNF320, ZNF341, ZNF600, ZNF669, ZNHIT1

Down-regulated or lower (145):
SFI1, HIVEP2, WIPI1, ZNF566, MED29, FHIT, HMBOX1, CDC26, PTPRB, ZNF776, ZCCHC14, DENND5A, BRSK1, TNNI3K, HAPLN3, ABITRAM, SLC27A3, BICRA, PTK6, DBI, TCTN1, TMEM161B, ARG2, APOBEC3G, GALNT18,
APLF, IFIT3, AGFG2, PXMP4, MYNN, KCNAB2, CYB5A, PTGES, MRPL50, TUB, TMSB10, FANCC, B3GNT3, ZNF142, CCNF, PIGO, TSPYL4, AZI2, ZNF136, ZNF576, PRPF40B, KPTN, POLI, NME4, IFI35,
TPPP, TFAP2C, TDG, POLR2J, ZNF611, BTBD7, GMCL1, ANKLE1, DAP, ARL15, GALNT11, NEB, ABAT, WDR5B, WDR90, DUSP22, ARHGEF40, CSNK1G2, RNF135, MCTP2, RMDN2, ZBTB17, NEBL, BAZ2B, ZNF296,
MED31, RPGR, CCND3, ABLIM2, CMC4, BDH2, UROS, TRIAP1, ZNF483, ABHD3, PFKFB4, PRDM2, F13A1, ACOX3, LMLN, GLMP, CBR1, KHNYN, SGCE, ZNF823, HSPG2, VMA21, CCDC66, SLC35A3, SUCO,
BAIAP2, NLGN2, FGFBP1, LRRC28, ZBED2, VAV1, PITX2, FGFR1OP2, MCFD2, SNCA, NPDC1, MLXIPL, DPP4, FAM89A, KCTD2, PDE7A, PDIK1L, LAMA3, MAN2C1, SERGEF, CHDH, NOMO1, ZG16B, KLF13, RAB36,
DENND11, EFCAB7, SEMA3B, VWA5A, ETAA1, BTBD3, SH3BP5, E2F8, FBXW8, SIRT3, ARRDC1, EIF4EBP2, MFSD8, MID2, IL13RA1, DNAJB5, ADAMTS7, PPP2R3C, GUCD1, ANKRD13D
